# MET KNOCKOUT MOUSE GSE4451 SAMPLE 1999

Organism: Mus musculus
Source: KEA3, kinase perturbations GEO library
Content: genes that change after a single kinase is perturbed (GEO study)

Genes (289):
Prss56, Gm4022, Ctsl, Psenen, Mcpt9, Aqp5, Mb21d2, Mef2a, Srxn1, Zfp512, Gm6034, Myt1l, Golim4, F11, Acvr1, Arhgef1, 4930572C08Rik, Ca13, Neurl2, Csf3r, Tpra1, Igk-V28, Apoa4, Crocc, Apcdd1,
Rabif, Ccdc71l, 1500004A13Rik, B4galnt1, Egr1, 1700016K05Rik, Neat1, Slc1a5, Pla2g12a, Hk1, Chd1l, Fabp5, Ctrb1, Rspry1, Rad51b, Hspa5, Cnnm2, 1110019D14Rik, Rnf186, Tada3, Ero1b, Mtss1, Herpud1, Sec11c, Ebi3,
Tnip1, Clcn3, Dmrt2, Nbr1, Taf8, Snx20, Reg3g, Dnajb3, Camk2g, Med7, Rab3b, Usp46os2, Gins2, 6330409D20Rik, Unkl, Emc2, Tubgcp4, Rad54l, Fzd7, Dnajc3, Flywch2, Sap130, Eif3l, Ssr3, Mul1,
Plk3, Aqp2, Ccdc172, Ngdn, Fxyd7, Dlgap4, Ggct, Psmd12, Gys1, Map3k5, Rab19, Serpina3i, Fkbp11, Cfi, 2010109N18Rik, Apoa2, Ddx3y, 4930511A08Rik, Cd1d2, 4930470H14Rik, Nat8f2, Spryd7, Nkpd1, Nktr, Gm9754,
Bcl11a, Sftpa1, Hgsnat, H2ax, Clca1, 2810403D21Rik, Rpia, Dlg5, Snord13, 1810056I18Rik, Dctn1, 1700064M15Rik, Snord3a, Blvrb, Ddx10, Hsdl2, Tnfrsf12a, Dffa, Saa3, Saa2, Snrpe, Calcoco1, Eea1, Scara5, Lmbr1,
Prss36, Soat1, Krt18, 5730409K12Rik, Pdia4, Bmp7, Fst, Cnppd1, Shisa9, Dnajb9, Desi2, Trbv1, Gm16867, Lxn, Hsd17b6, Sphk2, Cdh1, Ubxn1, Ldlr, Sdr39u1, Nf1, Spp1, Rabep2, Ccr1, Matk,
Hsd11b1, Ubr4, Frmd6, Hsd3b7, Il23a, Tzmp1, Pdia6, Spg21, Gfpt1, Calr, G0s2, Gldc, Cish, Saa-ps, Bean1, 2210408I21Rik, F2, Krtcap2, Timmdc1, 4933431J24Rik, Styx, Fetub, Apoa1, Tbcb, Fam32a,
Ppp1r15a, Arhgap6, Trp53inp1, 9130214F15Rik, 2610303G11Rik, Uckl1, Ahsg, Sec24b, 5430437J10Rik, Myadml2, Glycam1, Actr10, Avil, Fimp1, Rasl11a, Gjc2, Spink12, 4930515G01Rik, Gnal, Mgat5, Vwa1, Slc29a1, 4930545E07Rik, Poc1b, 1700015P03Rik,
Trgv7, Tbc1d21, 8430418B16Rik, BC100451, Larp7, Asb3, Gstcd, Gal, 1700047A11Rik, Cd1d1, Pkmyt1, Map3k8, Hcn3, Arhgdig, Epc1, Stx4a, H1f0, Sall2, Copg2os2, Tpbpb, Phlda1, Btc, Brs3, Prrc2a, Med13,
Mesp2, Cldn6, 2410006H16Rik, Furin, D730001M18Rik, Nrf1, 3110080O07Rik, F5, Erln, Cftr, Nelfb, Mettl6, Trim12a, Lman1, Csnk2a1, Pogk, Rbp4, Cit, 2810032G03Rik, 5530400K19Rik, Dbp, Atg7, 2310029O18Rik, 1700102P08Rik, Pygl,
Nudt7, Nedd4, Capn1, Arvcf, 2900060K15Rik, 1700108I11Rik, Anxa9, Etfdh, 6030460B20Rik, Tspyl2, Dock8, Ccdc47, Pierce1, Gcnt1, Trim39, 8430406P12Rik, Vpreb1b, Lonp1, 1700054A03Rik, App, Stpg3, Foxq1, Ddx59, Retreg3, Klf9,
Ormdl2, Xbp1, Hyou1, Or10p22, 1700012D01Rik, Hsp90b1, Slc25a29, Efnb1, Ankle2, Plb1, Ly6g6e, Gpm6a, Vamp1, Slc35b1
